# 9hr vitamin A

Organism: Rattus norvegicus
Source: Enrichr library TG GATES 2020
Set type: genes differentially expressed in rat or human cells and tissues after a compound
Resource: https://toxico.nibiohn.go.jp/english/

Genes (189):
Abcb1a, Abcg2, Abtb3, Actg1, Adam6, Adamtsl4, Adarb1, Adss1, Aifm2, Akr1c3l1, Akt1, Aldh1a3, Alkbh7, Alpl, AMD2, Amigo2, Aqp1, Por, Arl4c, Arrdc3, Tat, Atp2b2, Atp6ap1l, Atp6v0a2, Avpr1a,
Baiap2l1, Bmp4, Ca8, Cadm1, Camk2n1, Card10, Ccl24, Ccng1, Cfl2, Cgnl1, Chd1l, Cisd3, Cldn3, Clip2, Cndp2, Col13a1, Coq10a, Coq8a, Ctdspl, Ctr9, Cxcl14, Cyp17a1, Cyp26a1, Cyp26b1, Cyp2c22,
Cyp3a18, Cyp3a9, Cyp8b1, Dact2, Decr2, Dhrs3, Dio1, Dusp6, Eci3, Emilin1, Epb41l1, Fabp7, Fbxo46, Fbxo7, Fdps, Fmo5, Fxyd6, Fzd4, Gask1b, Gcgr, Gck, Gnmt, Gpd1l, Gpr108, Gria3,
Hipk3, Ier3, Ifgga2l1, Ifi27l2a, Ifrd1, Igfbp2, Ilf3, INF2Q, Inhbe, Irak3, Islr, Itga6, Junb, Klf10, Klhdc7a, L3hypdh, Lck, Lifr, Limd2, LOC102550246, LOC102550606, LOC501038, Loxl2, Lrat, Lyve1,
Mcpt1, Mims2, Mospd3, Mturn, Dtnb, Nectin2, Nedd9, Nherf1, Ninj1, Noct, Nqo2, Nr1d1, Nr1i2, Osbpl11, Paip1, Paqr9, Parp14, Parvb, Pbsn, Pctp, Pdcl3, Pde2a, Pdlim1, Pias1, Pim3,
Pkdcc, Pla2g12a, Plce1, Plekha4, Plekha6, Polg2, Ppif, Ppl, Ppm1h, Prr5, Prune1, Psmb10, Psmb9, Ptger3, Rab17, Rab30, Rb1, Rbbp8, Rbm39, Rbpms, Rcn1, Reep6, Rnf125, Rnf144b, Rpp21,
Rsrp1, RT1-CE5, Rt1-ec2, Rtp4, S1pr3, Scn1b, Scnn1a, Sh3gl3, Sigirr, Siva1, Skil, Slc19a2, Slc22a8, Slc25a10, Slc25a25, Slc25a48, Slc26a8, Slc28a2, Slc4a4, Slc9a9, Smoc1, Spc24, Srd5a1, Sult1b1, Sv2b,
Tatdn3, Tbc1d23, Tent2, Tgm2, Tlcd4, Tmem144, Ttc13, Ttc38, Ubxn2a, Vipr1, Yipf1, Zeb2, Zfp212, Zfp385a
